# LJP006 PC3 24H-dasatinib-10

Organism: Homo sapiens
Source: Enrichr library LINCS L1000 Chem Pert
Set type: genes differentially expressed after treatment with a drug or compound
Resource: https://clue.io/

Up-regulated or higher (67):
ABHD4 ACADVL ACSL1 AGR2 ALDH1A1 ALDOC AZGP1 BHLHE40 C5 CHI3L1 CRIP2 CST1 DDAH1 DEPTOR DPP4 DUSP1 DUSP4 ELAPOR1 FEZ2 FOS GALNT7 GARRE1 GJA1 GLRX GSTM3
H2AC6 H2BC5 HPGD IGFBP2 INSIG1 KRT18 LGALS3BP MALL MAP7 MINDY1 MLPH MUC5B MYO5C MYO6 NDRG1 NEAT1 NUPR1 OGT PDLIM1 PFKL PHGDH PLAAT3 PLXND1 PRSS2 RGS2
SCD SCGB1D2 SCGB2A1 SCGB2A2 SFTPA2 SFTPB SPDEF SPRED2 STC2 STS TCN1 TFF1 TPD52L1 TRIB3 WARS1 XIST ZNF589

Down-regulated or lower (81):
G0S2, DDX3Y, IGFBP5, GPRC5A, TGFBI, GGH, MT1M, PRKCA, DERA, TYROBP, NRIP1, MLLT11, HBB, FEZ1, LYZ, S100A2, IGFBP1, MYBL1, WWP1, CCND2, KIF23, GLIPR1, ADCY7, EGFR, CXCL8,
CCNE2, ARL4C, PKIA, MAD2L1, THBS1, MT1X, MYO1B, BRCA1, CHN1, CTNNAL1, SLC39A14, NPTX2, OSBPL8, INAVA, PLAC8, CLEC2B, RECQL, CXCL1, LPL, IGFBP3, CCL20, GINS2, VCAN, DHRS2, CSTA,
JPT1, IL32, NCAM1, TNFAIP3, SPOCK2, S100A8, SPC25, CXCR4, PI3, SNAI2, TSPAN7, CKLF, TGFA, PBK, DSE, ZFP36L1, LST1, NAMPT, TNC, AP1S2, MAPKAPK3, EREG, BIRC3, F3, WNT5A,
NMU, LCN2, SERPINE1, HDGFL3, S100A9, ALDH1A3
